CPC001 PC3 24H-sdz nkt 343-10.0
Homo sapiens, Enrichr library LINCS L1000 Chem Pert

Set type: genes differentially expressed after treatment with a drug or compound
Resource: https://clue.io/

Up-regulated or higher (13):
CLCNKB, BRD3OS, ZNF821, MARS1, NRF1, CACYBP, ZNF83, RELB, BEX4, PRPF18, CLN3, BMP3, KDM3A

Down-regulated or lower (3):
- WDR26 (WD repeat domain 26)
- GHRHR (growth hormone releasing hormone receptor)
- CFLAR (CASP8 and FADD like apoptosis regulator)
